Silenced gene: ZNF215
Species: Homo sapiens
Database: CM4AI KOLF21J CRISPRi Gene Perturbation Atlas, Harmonizome

Up-regulated genes (214):
NEU4, SLC39A4, SPDYE11, RP1, TUBA3E, SIGLEC7, GNAT2, RBP5, MAT2A, CXorf65, SPMIP10, ATP5IF1, CLCF1, RESP18, MYO7B, B4GALNT1, HOPX, NANOS1, AMIGO1, CCDC170, DIPK1C, ALAS2, CTSW, ZNF532, H2AC1,
OAZ3, CD300LG, TMEM207, SIX2, TIGIT, PEG10, CLEC5A, ACTL7A, SNX17, MSH2, BSND, SHOX2, MS4A6E, TXNDC17, TPPP2, CAMK2B, FRAT2, GAS2L2, ALX4, TMPRSS12, RNF112, NDUFA5, IRGM, HNF4A, PCDHA1,
CAV1, GSAP, SON, TATDN1, ELFN1, CARD10, C2CD4B, MUC16, FOXD1, RASD2, GFI1, TPRX1, TGFBRAP1, UPK3B, S100G, PRSS54, SIM2, NPAS1, SKIC2, LTB, TNFRSF13B, PGBDF, IL17A, AMER3, AHCY,
IL12A, NKX6-1, H2BW1, HES4, FMO3, DEFB124, ZSCAN5B, SIGLEC16, BTBD16, LRRN4CL, UGT1A4, TGM1, RGPD1, FAM124A, CD28, HLA-DRB5, GPR171, CELF3, IL2RB, NPAP1, ACVR1, SLCO2B1, GLYATL3, ZNF831, SERF2,
RPS8, DAO, GYPB, KIAA1755, CCL27, SAMD5, VGF, PRCD, CMTM1, THTPA, THEM5, KLF2, LYSMD3, TAF7L, UBE2U, GATA6, NIT2, BOLA2B, ART1, MEOX1, CMPK2, SECTM1, TSPAN8, MAGEB3, DBNL,
SOCS4, ADK, CYP21A2, SIGLEC15, PLEKHS1, PIGZ, PVRIG, SRGN, GATA4, EDN3, BDKRB2, PLEKHJ1, CEACAM20, SULT1C3, S100A5, OR1C1, IL27, SLC2A13, DPYS, HAO2, UNC93A, TP63, WFDC9, DSG3, UBE2Q1,
RGPD3, CELA1, DBX2, RGS8, ANKRD61, ZAN, BAIAP2L2, PON1, BLK, GALNT5, PXT1, LY6G6D, KCNIP4, SHCBP1L, RGPD4, ERAL1, ARHGEF26, CGB3, GGT5, ASL, ANKRD63, RDH8, CFP, GPR52, R3HDML,
GYPC, SH2D6, C7orf57, C9orf152, CEP295NL, SLC22A9, ROBO4, OR14A16, AASDH, SLC51B, PDIA2, C16orf78, ZMYND10, GBP4, NTN5, CSTA, ADAM12, UGT2B17, C5orf46, LCN12, NXNL1, REG1A, TBX15, SBK3, TEX48,
APLNR, SERPINA5, TRPV6, TNNI2, SLC5A1, VTCN1, PRR18, FLNC, NWD2, CFAP141, RASSF1, SERPINB7, BIVM, MTSS1
